# GSE48812 0 V 5 SULFORAPHANE HUMAN

Organism: Homo sapiens
Source: Enrichr library RummaGEO DrugPerturbations 2025
Set type: genes differentially expressed after treatment with a drug or compound
Resource: https://rummageo.com/

Up-regulated or higher (757):
AADAT, AARS1, AARSD1, ABAT, ABCA2, ABCB6, ABCC1, ABCC4, ABCG2, ABHD2, ABHD4, ACACA, ACADS, ACADSB, ACD, ACER2, ACKR3, ACLY, ACP3, ACSL1, ACY1, ADA2, ADAM10, ADAMTS1, ADGRG6,
AGPAT5, AIDA, AIG1, AKR1A1, AKR1C2, AKTIP, ALDH16A1, ALDH1B1, ALDH3A2, ALDH6A1, ALG2, ANAPC13, ANGEL1, ANK3, ANKEF1, ANKH, ANKRD24, ANKRD27, AOC2, AP1G1, AP1M2, AP3S2, AREG, ARFGEF3, ARG2,
ARHGAP6, ARHGAP8, ARHGEF26, ARL6IP5, ARNT2, ARRDC1, ARSD, ARVCF, ARX, ASAH1, ATF3, ATMIN, ATOSA, ATP11B, ATP1B1, ATP5F1A, ATP6V0A1, ATP6V1A, ATP6V1G1, ATP7A, ATP8B1, ATPAF1, AUTS2, B4GALT1, BARD1,
BBS4, BCHE, BCL2L13, BCL6, BDH1, BECN1, BEND4, BICD1, BICDL1, BICDL2, BLNK, BLTP2, BSCL2, C11orf71, C14orf132, C1orf116, C1orf21, C1orf210, C5orf15, CAB39L, CACNA1H, CALD1, CAPN13, CARD14, CARD16,
CBLN2, CBX6, CCDC117, CCDC121, CCDC125, CCDC78, CCNI, CD276, CDH26, CDK19, CDPF1, CEMIP2, CENPN, CERS4, CFAP263, CFAP68, CGN, CGNL1, CHEK2, CHRNA2, CLCC1, CLDN7, CLMN, CLN5, CLN8,
CLSTN1, CMTM4, CNDP2, CNOT7, CNTNAP4, COBLL1, COL26A1, COLEC12, COPG1, COQ8B, COQ9, CPNE7, CPT1A, CPT2, CRACD, CRAT, CREB3L4, CRYL1, CRYM, CTAG2, CTDSPL, CTNNA1, CUL4A, CYFIP2, CYRIA,
DAZAP2, DBT, DCAF11, DCAF6, DCP1B, DCST2, DCUN1D5, DDIT4, DDX53, DECR2, DEFB132, DEGS1, DENND11, DENND1C, DGKQ, DHCR24, DHRS13, DHRS7, DMGDH, DNAAF3, DNAJA2, DNAJC19, DNAJC25, DNASE1, DOCK3,
DPY19L3, DUSP16, EAF1, EARS2, EBF3, ECHDC3, ECPAS, EFNA1, EFNA5, EGF, EHF, EID1, EID2, EIF4B, EIF4G1, ELAC2, ELMO3, ELOVL7, EME2, ENDOD1, ENPP5, ENTPD5, ENTREP2, EPB41, EPB41L4B,
EPHA10, EPHA3, EPHA6, EPHX2, ERBB2, ERBB3, ERLIN2, ERN1, ESRP2, ETFA, FA2H, FAAH2, FADS2, FAF2, FAHD1, FAM114A1, FAM162A, FAM174B, FAM219B, FAM234B, FAN1, FANCF, FBXL17, FBXO22, FBXO24,
FBXO25, FBXO28, FBXW4, FDFT1, FECH, FGFRL1, FHDC1, FITM1, FKBP10, FLCN, FOLH1, FOXA1, FOXRED2, FYRD1, FZR1, GABARAP, GABARAPL1, GABRB3, GAGE2E, GALT, GARRE1, GASK1B, GATA2, GCNT1, GEMIN8,
GFOD2, GGPS1, GHITM, GLB1L2, GLYAT, GLYR1, GNAI1, GNAQ, GOLGA1, GOLM1, GOSR1, GPC3, GPR107, GPR63, GPRIN2, GRHL2, GRID1, GRK1, GSE1, GSR, GTF2E1, GTF2H2, GTF2H2C, GTF3C1, GTF3C6,
GTPBP4, GULP1, H2BC21, H3-7, HACD3, HBS1L, HDIP1, HEBP2, HEPH, HERC3, HEXA, HINT3, HLA-DMB, HLA-DQB2, HMGCR, HOMER2, HPN, HSD11B2, HSD17B4, HSD3B7, HSPA5, HSPB8, HSPD1, ICA1, IDH1,
IDI1, IFT140, IFT70A, IGF1, IGF2R, IGFBP2, IGIP, IL1R1, IL36RN, INSIG1, INTS10, IRF6, IRX4, ISX, ITFG1, JAKMIP3, JMY, JPT2, KANK3, KCNH8, KCNN2, KCTD13, KDM6A, KIAA0232, KIAA0319L,
KIAA0513, KIAA1958, KLF9, KLHL1, KLHL8, LACTB, LAMC1, LARGE1, LATS1, LDHD, LETM1, LGMN, LIMCH1, LITAF, LMBR1L, LNX2, LOC102724560, LONP2, LPIN1, LRFN2, LRP12, LRRN1, LUZP2, LYNX1, MAGEA10,
MAGEA12, MAGEA3, MAGEA6, MAN1B1, MAN2A2, MAOA, MAP2K4, MAP7, MAPK4, MAPK6, MAPT, MARS2, MARVELD2, MBOAT2, MCCC1, MCCC2, MCF2L, MCTP2, MDM2, MED28, MED29, MEGF9, METAP1D, METTL16, MFSD11,
MGST1, MIA3, MICU1, MIMS2, MINDY3, MIS12, MMEL1, MMP15, MOGAT2, MORC2, MPC2, MPHOSPH6, MPZL3, MRFAP1, MRFAP1L1, MRNIP, MRPS27, MRRF, MSMB, MSMO1, MTERF4, MTFR1, MTMR3, MTMR9, MTUS1,
MXI1, MYBPC1, MYH10, MYL5, MYNN, MYO6, MYRIP, NAAA, NAALADL2, NALF2, NAPRT, NCAM2, NCOA1, NCOA7, NDN, NDRG2, NECAP1, NEDD4L, NEK8, NEK9, NELL2, NEO1, NETO1, NFIA, NIPSNAP1,
NIPSNAP3A, NKX3-1, NLN, NLRP2, NOL6, NOLC1, NPR2, NQO1, NRAS, NSUN6, NTPCR, NUDT16, NUDT19, NUDT2, NUDT8, NUP88, NUP93, ODAM, ORM1, ORMDL2, OSBP, OSTF1, OSTM1, PACSIN2, PARP10,
PAX1, PCCB, PCDHB16, PCDHGA3, PCGF3, PCK2, PCSK6, PDE10A, PDE9A, PDHX, PDP2, PDXDC1, PEX10, PEX39, PEX5, PEX7, PFKM, PGAP3, PGGHG, PGM2, PGRMC2, PHAF1, PHKB, PIGS, PIK3CB,
PIK3IP1, PIK3R1, PIK3R3, PIR, PITPNA, PLA2G12A, PLA2G4F, PLA2G6, PLEKHB1, PLEKHH1, PLPP1, PLPP5, PLPP6, PMEL, PMEPA1, PNPLA7, PNPO, PODXL2, POMK, PPCS, PPFIA2, PPFIBP2, PPM1E, PPM1K, PPP1R14C,
PPP1R3B, PPP2R2A, PPP2R2C, PPP2R2D, PPP3CA, PRDX3, PRKACB, PRKD1, PRMT6, PROM2, PRR15L, PRSS27, PRSS8, PSAT1, PSD4, PSMD6, PTCH1, PTEN, PTGES2, PTGR1, PTK2B, PTPN18, PTPRG, PTRH2, PURA,
PWWP3A, PYCR1, R3HDM2, RAB11A, RAB11FIP4, RAB18, RAB25, RAB26, RAB2A, RAB6C, RABGAP1, RABL2B, RAD23B, RALYL, RAP1GAP2, RAPGEFL1, RASSF3, RBM18, RBM24, RBM47, RDH11, RETREG1, RFLNB, RFX5, RGS3,
RHOU, RHPN2, RIC3, RIPOR2, RLN2, RMND5A, RNF41, RNLS, ROGDI, RPAIN, RPS3A, RPSA2, RTCA, RUNDC1, RUVBL1, RWDD2A, RXRA, SACK1F, SAMD11, SAMD15, SAR1B, SARAF, SARM1, SASH1, SCARB2,
SCD, SCMH1, SCNN1A, SDSL, SEC11C, SEL1L3, SELENBP1, SELENOP, SEMA6A, SEPTIN3, SERINC5, SESN1, SESN2, SETD7, SFXN2, SH3BP2, SH3GLB2, SHROOM2, SHROOM3, SHTN1, SIL1, SLC10A7, SLC11A2, SLC12A7, SLC16A6,
SLC19A2, SLC22A2, SLC22A23, SLC25A25, SLC25A37, SLC25A38, SLC25A45, SLC30A4, SLC31A1, SLC38A1, SLC38A7, SLC39A6, SLC43A2, SLC44A4, SLC45A3, SLC46A1, SLC4A4, SLC7A11, SLC7A8, SLC9A2, SLITRK3, SLPI, SMAD9, SMIM14, SMOC2,
SNED1, SNN, SNRNP48, SNRPN, SNUPN, SNX1, SORD, SPECC1L, SPRYD4, SRD5A1, SREBF1, SREBF2, SRR, SRSF8, SRXN1, ST13, STAT3, STAT5B, STEAP1, STEAP2, STIM1, STK24, STK39, STOML1, STRBP,
STX3, STXBP5L, SULT1A1, SURF1, TAF13, TAF7, TAFA4, TANC1, TAOK3, TBC1D14, TBC1D30, TBPL1, TBX3, TC2N, TCF25, TCP1, TDRP, TERF2IP, TFPI, TGM3, THEM4, THNSL2, TKFC, TLCD1, TMC4,
TMED3, TMEM125, TMEM129, TMEM132A, TMEM140, TMEM144, TMEM184A, TMEM210, TMEM38B, TMEM63C, TMEM97, TMPRSS2, TMT1A, TMTC4, TNFRSF10A, TNFRSF10B, TNFSF15, TNKS, TOM1, TOM1L2, TOMM20, TOX4, TP53, TP53INP1, TP53INP2,
TPD52L1, TRAF4, TREX1, TRPM8, TRPV6, TSC22D3, TSG101, TSPAN14, TSPYL1, TTC38, TTC39A, TUB, TXNRD1, TXNRD2, UBE2E2, UBE2G1, UGDH, UGT2B15, UGT2B17, ULK3, UNC13B, UNKL, UQCRC2, USP22, USP32,
USP54, VCP, VDAC1, VPS35L, VPS37A, WASF3, WDR73, WDR81, WNK2, WWP2, XPNPEP1, ZBTB16, ZC3H10, ZFAND5, ZNF232, ZNF274, ZNF418, ZNF420, ZNF454, ZNF502, ZNF512, ZNF528, ZNF582, ZNF595, ZNF610,
ZNF682, ZNF728, ZNF772, ZNF778, ZNF875, ZSCAN12, ZSCAN18

Down-regulated or lower (1193):
ZFYVE1, NFE2L3, YWHAZ, WASHC2A, ELOVL4, MCTP1, PABPC4L, ECD, FGD6, PHF5A, P4HA2, APOBEC3B, FEN1, SHH, TTLL11, SPTSSB, AGPAT4, PLA2G4A, OLFML3, CYRIB, DNAJB6, LRR1, ANKRD13A, SPTAN1, MSN,
NUP85, LHFPL6, SUPT3H, TRA2B, DCAF5, NUP37, CCNL2, TMEM60, MSANTD2, MAP3K20, OXNAD1, DHDDS, EPAS1, STK17A, EML6, PDIA6, IQGAP3, LMCD1, PARD3, TMPRSS15, RFC4, PCDHA12, ARHGEF7, EFNB1, CORO1C,
AJUBA, LGALS3, HMGN2, AP1S2, ANKS6, CUL2, AK1, AKAP12, PTPRK, IDS, NRK, GLRB, TENM4, NCAPD2, PRSS23, METTL4, SLC16A1, KIAA1549, TLK2, E2F7, NDC80, HMGN4, TMED7-TICAM2, KIFC1, HNRNPH3,
CEP57, PKP2, GPM6A, SOX21, MYL12A, HSPA2, PPP3CB, FAM168A, SNRK, GPSM3, DDB1, CTSC, TRIM9, NMU, SPATS2L, ITGA1, CDCA7L, CDCA8, GRAMD1B, ETNK2, HSPA9, PLEKHG5, EXTL3, TMEM43, NAPEPLD,
NEU2, KRTAP4-9, HOXD8, NECTIN3, GALNT14, AURKB, BZW2, IL13RA1, SCRN1, SEMA3D, SPTLC3, POLA2, LRRK2, BIRC5, IMMT, S100A14, GCSAM, HP1BP3, SLC12A4, NUF2, CC2D2A, AMIGO2, ANTXR1, SIK3, SOCS6,
GLIPR1, THSD4, PGBD1, TUBA1A, ANTXR2, XRCC5, COL4A1, RPP14, TCHP, PDK4, PGM5, ZNF281, KATNAL2, SLC20A1, FOXP1, B3GLCT, TACC1, ANLN, ERICH5, PBX1, COL5A2, CFL2, OSBP2, PAIP1, KCNH8,
MEST, TLN2, SAMD8, PLEKHA2, FUCA2, DNMT1, RPE65, CD47, ATG12, DYNC1I2, RRM1, PHF13, ICMT, DUSP5, LDHA, TNS4, OSMR, DECR1, FBLN1, ZFP36L2, AIFM2, TNFRSF21, RFC2, NCAPG2, ITPR3,
IFIT1, HES2, ZNF251, PTPN12, POLR3A, CCBE1, PANX1, MIMS1, CEP15, APBB1, TYMS, FKBP1A, ZNF486, PSMA3, H2AZ2, PECAM1, MAP4, TANC2, NPAS2, PDE8A, CENPL, CLIP4, FAM107B, RIN2, SNX7,
KIF4A, FBXO21, CLMP, HPGD, SAMHD1, TES, SMIM3, EMP1, PIF1, SPTBN1, AURKA, DHX57, PALM2AKAP2, ACOT9, SMARCC1, SKA3, TSPAN6, NBPF1, SND1, CFH, SGMS2, CCDC69, HTATIP2, KIRREL1, POLR2K,
LCK, CDCA4, DTL, ANKLE2, GAB2, SKA1, NUAK1, SAR1A, POLR3C, PGK1, EIF2D, TMEM39A, GTSE1, CHST15, FERMT1, SMURF2, MOB1A, PRTFDC1, PLEKHA8, FERMT2, TTK, TGOLN2, CRTAP, SUPV3L1, GMPS,
FBLN5, B3GALT5, PROS1, CACHD1, HMSD, LTBP1, NCAPH, CCNA2, FBN1, PXDN, EIF1AD, LRRC8C, UBR7, STAT6, EPHA5, PFN2, GPATCH8, KANK1, HPRT1, HCLS1, WDR89, KRT4, CDK1, USP1, TNFRSF11A,
VOPP1, GPR161, THBS1, TM4SF1, DNAJC9, PTPN2, NPTN, NIN, UXS1, ADGRF5, ARHGAP29, PTPN11, TCF19, BIRC3, OSBPL10, SMCO2, IL24, TFG, SUV39H1, MAN1A1, BCAR3, H3-3B, OR2T8, HEATR4, NUSAP1,
DPYSL2, MCM4, GPR176, ADAMTS3, ILF2, LRRK1, CHRAC1, GNB4, PLCL2, ERH, CDYL, BACE2, KLC1, TNNI3, EHBP1L1, PKN1, FRMD5, ADPRH, LEPROT, LIX1L, NID1, CSTF2T, GON4L, CTNNB1, PLCXD2,
HNRNPA2B1, FUT8, MAPK13, CDH2, HHIP, EFTUD2, KLF5, SLC46A3, ACOT4, ZNF385D, ECHDC1, SVIL, PRPS2, TPD52L2, RNASE7, GGH, SEMA7A, RAB32, TDRD7, EME1, NLGN2, MRPS10, PALS1, PLEKHF2, MICAL2,
DTX4, ZCCHC24, BLCAP, VAPA, SLIT2, FAHD2A, RRM2, MYO1E, PITPNC1, DUSP4, ZNF365, CCNB1, PRR11, APBB2, PPP3CA, KIF20A, UHRF2, INTS4, MPRIP, MBNL1, ITGA6, MYCBP2, ACBD3, BOD1, NRP1,
ZFYVE19, EHD4, EZR, CD302, C4orf46, LSM12, FBXO34, SOX30, PLCXD3, SRSF1, MYO10, MUC5AC, ZFP36L1, ANXA10, TMEM50A, LAPTM4B, CHAF1B, PDHA1, STARD13, FST, HNRNPUL2, MSANTD3, STMN1, TTPAL, GART,
PRSS12, RBM7, ENY2, COLEC11, LYPD6, PPP2R5E, TTL, EXT1, PYGL, TPX2, AMOTL1, PLK4, ATP2B4, PPP3R1, MID2, PTPN14, RTRAF, FTSJ3, PARP14, P4HA1, SKA2, SRGN, F2R, NSD2, ARL4A,
FIP1L1, APLP2, PRNP, RAB27B, NBPF3, NSUN7, ACP6, LUM, GPR39, LINGO2, KPNB1, REPS1, SCN8A, KIAA0586, CLPTM1, DPP4, AGPS, CEP170, RNF144A, MCUB, LRIG1, SIX4, LMNB1, MOK, FCHSD2,
TFDP1, DGKA, SLC38A1, PRKRA, PATL1, SERP2, GNG2, EPB41L2, MITF, TRMT5, SAMD9L, RINT1, PID1, CSE1L, HOXD3, MAT2B, NAV2, SLC6A6, RNF207, COL4A6, TGFB2, SHANK1, FHL2, ZNF439, BLM,
AGR2, COLEC12, KLF10, LSM11, DNM1, HIVEP3, PNO1, CEP41, PSMD2, TFCP2, MCFD2, ERC2, XRN2, SIM2, TWIST2, HMGB2, NASP, GDF11, CDK2, ZW10, RIBC2, RFWD3, SACK1D, SH2B3, DDX60,
STRIP2, CDK6, C2CD2, ZBTB40, DPYD, TIMELESS, ALDH7A1, UBE2Z, EIF2S1, TGFB3, CDCP1, PSEN1, SFMBT1, PAPSS2, TNIK, TXNDC5, SSR3, SEMA4F, CEP85, GPR4, DAND5, SEPTIN7, LUZP1, EXOC1, LAMP3,
CDS2, NUB1, KRT86, SH3KBP1, CNPY4, ATL1, ANKRD10, PIGC, PLCE1, ERAP2, CFAP20DC, ZFHX4, ETS2, KIF23, FMNL3, KHDC4, MCM10, ASAH2B, ALS2CL, SPRED1, POLE2, KLHL20, CSRNP3, MSH2, TBC1D1,
PODXL, TMEM156, NAP1L3, CAV1, SAMD5, SWAP70, NOTCH2, TPM4, AZIN2, RAB34, DCAF12L2, CALU, HNRNPR, AKT3, PPARG, ADAM19, TPGS1, GJA3, GPR173, GPR17, MARCHF4, ERO1A, DUSP11, EIF4EBP2, ANXA3,
CDCA7, GTPBP8, ZNF248, KIF11, ANXA7, JAK1, RNMT, DYRK3, GPAT3, CBX1, RAP2C, VDAC2, ITGA2, RASSF8, MYOF, STAC, SOX7, TFAP2A, SPIRE1, HLA-A, MUSK, RHEB, EPS8, TFAM, SLC36A4,
SH2D3A, HNF4G, MYLK, MMP28, ZNF185, SORT1, CTDSPL2, CDK5R2, SRGAP2, OAS3, SCD5, TIMP2, KLHL5, EMP2, ESPL1, JAG1, CALM1, AFAP1, TIPE1, SGO1, FKBP1B, OSBPL6, RAP1B, IGFBP5, VEZF1,
HOXA13, RACGAP1, RAD18, COMMD3-BMI1, FARP1, CCND1, ANP32E, ESYT2, HMGB3, C12orf75, SERPINE1, BIRC2, TMT1B, STC2, TSPAN5, ZC3H12C, PLAAT3, MKI67, UBA2, SLC7A5, FSTL1, TRIM59, CKS1B, RIPK2, NEXN,
ST6GAL2, STK26, GNG11, HMGB1, TMEM200A, OXR1, PCLAF, SLC16A2, GSDME, STIL, LIF, KRT83, PTPRA, WLS, PPP1CC, TMEM63A, CHEK1, TUBGCP4, BRINP2, CALCOCO2, USP28, RIPK4, MAL2, BHLHE41, TAF2,
SERPINB5, ATP6V1C1, MTCL1, DLGAP5, CDCA2, PDCD1LG2, TPM2, CCDC71L, THBD, BUB1, CLIC3, EFR3B, DCAF4, PDPR, IL18, RRP1B, DIO2, FLII, RCN1, CCT4, TGFBR2, ZNF804A, CCT5, ZNF212, OPN3,
ABI3BP, FRMD6, TIRAP, QKI, RBMS1, SEPTIN6, SLC35F2, TM7SF3, METTL13, PCDHA2, SORL1, KNSTRN, RAB12, GPC4, GINS4, CNN3, SMYD2, KRTAP2-3, YWHAQ, HMMR, NCAPD3, GPX8, OXTR, ASAP1, VSIG2,
TEAD1, ROBO1, CCDC6, GPD1L, AMOTL2, XRCC2, PLPPR5, CCN2, MAPRE1, TIAM1, CDC25B, TRIB1, CORO2B, FRMD4A, JADE2, TIPARP, KDR, PLS3, CCNYL1, OSBPL3, VCL, KDSR, TSPOAP1, KCNJ12, NRDC,
PNMA1, UNG, MSRB3, APCDD1L, NGF, KPNA2, EGFR, PRPF38B, GNPAT, ACTR10, ATP8B2, TSPYL5, FUS, KDELR3, CPOX, LDHB, AOX1, INCENP, PTPN21, MLKL, STX1A, GRAMD2B, OPTN, SRPK1, CTNNAL1,
STIMATE, ADORA2B, FKBP9, TRIM25, SHCBP1, SCCPDH, SEC24C, NOG, PPP2R3A, SAV1, PTDSS1, PALM3, ALDH1A3, QNG1, RALB, BORA, BTBD3, PRDM4, CAPN2, DUSP12, ING1, WWTR1, KIF2C, PAQR7, BHLHE40,
MTHFD1, GOSR2, SRGAP1, AREG, GBE1, RTN4, SPAG9, SPRY4, XK, MGAT5, ASF1B, GPRIN1, WDR48, MNAT1, ALCAM, ADRA1D, SERPINB1, C1orf174, PIP4P2, ANXA2, BRSK1, DIXDC1, MGLL, DPYSL3, CRIM1,
S100A3, LHFPL2, FBXW11, GNPNAT1, LOC102724023, EFEMP1, HERC2, NMT1, USP12, BAZ1B, CLIC4, GPRC5A, CXorf38, MEIS2, TNS3, DMRTA1, SMARCD1, CD24, APP, ITGB1, RAD21L1, MAP2K6, BUB3, PTGER2, RBFOX2,
ARHGEF6, LRATD1, CAP1, PKP1, KCMF1, WNT9A, COPA, RALA, LRRC38, SPC25, IRF1, THAP12, SAMD4A, KLF11, CDKN2C, CDH11, RAP2A, MDH1, FGFR1OP2, MMP1, CAMK2G, BCAP29, SIPA1L1, BTC, PARG,
CDKN3, GORAB, ACCS, SERPINB8, CCDC90B, CCNY, SLC35D1, ABI2, CCNB2, ABCC3, ATXN7L3, PCDHA11, ERAP1, MMAB, FGFBP1, ADO, RBBP5, SAAL1, TASOR, SCARA5, CIP2A, MXRA7, IL7R, LAMA4, SLPI,
FGF13, CCDC9B, PTP4A2, TBC1D8, TNFRSF6B, SMAD3, PMEPA1, KRT37, MYO7B, SPAG1, TPM3, COL5A3, CEACAM6, EZH2, MRTO4, TSPAN15, PDLIM1, GALNT6, TMEM123, BUB1B, AHNAK2, NIPA1, PDLIM4, ZWINT, PARVA,
SYNE1, SPAG5, UBASH3A, PCNA, COL4A2, CKAP2L, SDC4, MAPK1IP1L, KDM1A, KANK2, CAMK1D, GADD45A, NOD1, RHOBTB3, SCARA3, HLCS, LAMC2, SAP130, ETS1, EIF1AX, C14orf39, ANXA1, ARID3B, CTNNBL1, PDE4DIP,
PWP1, TWSG1, PSMD1, STT3B, KRT84, HOOK2, GINS1, EXOC2, VEPH1, SEC14L1, YAP1, NRBF2, IL33, C12orf56, AGAP1, ELF4, PRDM11, PEAR1, KAT6B, SLC25A21, KCTD12, HJURP, USP25, MRPL13, DSN1,
HMGN1, TRERF1, KIF15, PHTF1, FER, TGFA, PGM1, PTHLH, LXN, DCBLD2, MCAM, MOXD1, IRS1, NGEF, AHNAK, PLIN4, TENT5A, ADAMTS15, ANKRD1, PAFAH1B2, PTK7, CNIH1, CCNA1, IKBIP, PEG10,
PLPP3, ZNF367, PALLD, PIP4K2A, CYCS, UXT, H1-0, MAGEH1, AP3S1, TRAM1, RHOA, POLD3, B2M, TBC1D31, RAN, PHLDA1, ITPR1, ETV5, RABGEF1, SPRING1, MAN2A1, ALDH5A1, ERLIN1, DPY19L1, BLACAT1,
LMO7, FABP4, CENPI, AGFG1, LAMB3, CSNK2A2, WNT5A, MKRN2, PRCP, PPIC, LDLRAD3, SYNJ2, CREM, MECOM, RBBP7, RBMX, PHACTR3, YWHAH, ASAP3, FZD4, MT1M, MAP3K7, KCNK15, ZNF22, TSPAN2,
GPR55, RAB1A, RAD21, HLA-E, MPG, DENND3, MCM3, ZNF496, MYO1B, SIDT1, SLC38A2, NR2C1, OXSR1, ELAVL2, KCNMA1, BMS1, TRIP13, FANCD2, EYA4, TCOF1, ASXL1, DOCK4, POLR3G, MAP4K4, NAA50,
CEP55, SRSF5, TRIO, BNC2, MGST3, ABLIM3, ERCC6L, STAT1, LAS1L, CXCL3, CD55, CPVL, EPB41L3, MAFF, TTI1, TAGLN2, TMEM44, MED30, NRP2, PGRMC1, DCAF13, GJD3, PPP1R15A, SGCB, PRC1,
ANXA5, UBTD2, SERTAD2, PRKAG2, CBL, KMO, LRATD2, PPP4R1, HAS2, CHST11, INTS7, SNAPC1, GALNT10, CCDC50, RTKN2, DERL1, PRICKLE1, KCNJ8, S1PR3, TIMP4, NPR1, SNRPB2, WWC2, KCTD7, SH3PXD2A,
ID2, AP3M1, ATG16L1, POLR1B, CDIN1, DSCC1, BNC1, CYP7B1, COQ2, ASAP2, RELN, ADAMTSL3, UBE2QL1, SLF2, SEPTIN10, PRKCA, GINS2, EXOSC10, TRIP10, HDGFL3, VTI1B, CD44, GPR87, FLNB, LAMB1,
TMX1, HS3ST5, OAT, TMEM74, LCN2, RAB22A, CHCHD3, PSMC6, MSH6, RNF180, BASP1, SH3TC2, GPD2, FEZ2, USP39, THG1L, PPIF, GLI3, GPRC5B, ARHGEF28, LGR5, RNF216, ITGB3BP, TMSB4X, TAC4,
EMC1, PTK2, NCEH1, SNX10, MARCKS, MSL3, DESI2, KCNK1, ATG3, LRRC59, SLTM, CD59, TNNC1, EGR2, PLAU, ERRFI1, NUCKS1, POGLUT3

Study: GSE48812
